Acetazolamide_SNU-1
Homo sapiens, Harmonizome dataset Tahoe Therapeutics Tahoe 100M Perturbation Atlas

Acetazolamide perturbation in SNU-1 cell line (Tahoe Therapeutics)

Set type: drug perturbation
Association: gene-drug perturbation associations by differential expression of gene following drug perturbation
Measurement: gene expression by RNA-seq

Increased expression (100):
HSPA5, GOLGA4, HSP90B1, ERO1A, ITGB1, DSCAM, TMSB4X, ZNF292, GARS1, RBPJ, PNISR, NAMPT, CRIM1, RTN4, RNF145, RBM39, QKI, NBAS, NPM1, KMT2E, MINDY2, TTC3, ANK2, CDC73, FLNB,
PICALM, NUP58, PPP2R2A, KDM3A, HSP90AB1, ZFAND3, TXNIP, CCNL1, NCKAP1, ROCK1, TMEM41B, ELOVL5, ADAM9, UBR5, COG5, HSPA9, SEC23A, GSK3B, PRRC2C, TBL1XR1, VMP1, CAMTA1, ZFC3H1, RNMT, EXT1,
PTBP2, AKAP9, DYRK1A, ECT2, EPRS1, FXR1, SEC31A, SQSTM1, EEF2, JMJD1C, NFAT5, BNIP3L, OGA, EZR, TFG, ELP2, EIF1, CNOT6L, SREBF2, SUCO, BNIP3, BTAF1, TMF1, KDM6A, LUC7L3,
BIRC6, ADAM10, UBA6, COG6, IBTK, EIF4A2, KMT2C, COPA, PUM2, ZNF608, PABPC1, ASXL1, CHD1, TOP2B, MATR3, PPP3CA, S100A6, DENND4A, ZCCHC7, SRP54, YAP1, RAB6A, TNPO1, ZMYM2, XPO1

Decreased expression (100):
- PDE4B (phosphodiesterase 4B)
- BMP10 (bone morphogenetic protein 10)
- RBMS3 (RNA binding motif single stranded interacting protein 3)
- B3GALT1 (beta-1,3-galactosyltransferase 1)
- GAPDH (glyceraldehyde-3-phosphate dehydrogenase)
- FOXP1 (forkhead box P1)
- VCL (vinculin)
- PTMA (prothymosin alpha)
- TPT1 (tumor protein, translationally-controlled 1)
- CPED1 (cadherin like and PC-esterase domain containing 1)
- RPL35A (ribosomal protein L35a)
- AHNAK (AHNAK nucleoprotein)
- GLI3 (GLI family zinc finger 3)
- MKI67 (marker of proliferation Ki-67)
- CALM2 (calmodulin 2)
- SMC4 (structural maintenance of chromosomes 4)
- RPS8 (ribosomal protein S8)
- DIAPH3 (diaphanous related formin 3)
- TNFRSF11B (TNF receptor superfamily member 11b)
- NAV2 (neuron navigator 2)
- CCND1 (cyclin D1)
- DLG1 (discs large MAGUK scaffold protein 1)
- HSPB1 (heat shock protein family B (small) member 1)
- TOP2A (DNA topoisomerase II alpha)
- CENPF (centromere protein F)
- RPLP1 (ribosomal protein lateral stalk subunit P1)
- NBEA (neurobeachin)
- RPL34 (ribosomal protein L34)
- ACTG1 (actin gamma 1)
- PKM (pyruvate kinase M1/2)
- PDE4D (phosphodiesterase 4D)
- CUX1 (cut like homeobox 1)
- NUCKS1 (nuclear casein kinase and cyclin dependent kinase substrate 1)
- CAMKMT (calmodulin-lysine N-methyltransferase)
- NPAS2 (neuronal PAS domain protein 2)
- GLI2 (GLI family zinc finger 2)
- UNC13A (unc-13 homolog A)
- RPS6 (ribosomal protein S6)
- MYO5C (myosin VC)
- EBNA1BP2 (EBNA1 binding protein 2)
- SOX6 (SRY-box transcription factor 6)
- S100A4 (S100 calcium binding protein A4)
- PDE7B (phosphodiesterase 7B)
- IMMP2L (inner mitochondrial membrane peptidase subunit 2)
- GSE1 (Gse1 coiled-coil protein)
- DPYD (dihydropyrimidine dehydrogenase)
- KPNB1 (karyopherin subunit beta 1)
- RPLP0 (ribosomal protein lateral stalk subunit P0)
- ALDH1A2 (aldehyde dehydrogenase 1 family member A2)
- SLC1A3 (solute carrier family 1 member 3)
- EGFR (epidermal growth factor receptor)
- HMGB1 (high mobility group box 1)
- TM4SF1 (transmembrane 4 L six family member 1)
- TUBB4B (tubulin beta 4B class IVb)
- TTC28 (tetratricopeptide repeat domain 28)
- DEK (DEK proto-oncogene)
- LOC102724023 (glutamine amidotransferase class 1 domain containing 3B)
- FUS (FUS DNA/RNA binding protein)
- RPS24 (ribosomal protein S24)
- ARL4C (ARF like GTPase 4C)
- ZMYND8 (zinc finger MYND-type containing 8)
- TPX2 (TPX2 microtubule nucleation factor)
- RPS21 (ribosomal protein S21)
- RPL31 (ribosomal protein L31)
- CALM1 (calmodulin 1)
- PRUNE2 (prune homolog 2 with BCH domain)
- ALDH3A2 (aldehyde dehydrogenase 3 family member A2)
- RPS13 (ribosomal protein S13)
- TUBA1B (tubulin alpha 1b)
- HSP90AA1 (heat shock protein 90 alpha family class A member 1)
- RPL36 (ribosomal protein L36)
- HSPH1 (heat shock protein family H (Hsp110) member 1)
- ZNF438 (zinc finger protein 438)
- HNRNPA2B1 (heterogeneous nuclear ribonucleoprotein A2/B1)
- RFC3 (replication factor C subunit 3)
- RPL9 (ribosomal protein L9)
- RPS23 (ribosomal protein S23)
- HJURP (Holliday junction recognition protein)
- ASPM (assembly factor for spindle microtubules)
- RRM2 (ribonucleotide reductase regulatory subunit M2)
- CYB5B (cytochrome b5 type B)
- EMP3 (epithelial membrane protein 3 (MAM blood group))
- TCF7L2 (transcription factor 7 like 2)
- S100A9 (S100 calcium binding protein A9)
- GCNT1 (glucosaminyl (N-acetyl) transferase 1)
- TUBB (tubulin beta class I)
- INPP4B (inositol polyphosphate-4-phosphatase type II B)
- TPI1 (triosephosphate isomerase 1)
- RPLP2 (ribosomal protein lateral stalk subunit P2)
- ARL6IP1 (ARL6 interacting reticulophagy regulator 1)
- COMMD10 (COMM domain containing 10)
- MTHFD1L (methylenetetrahydrofolate dehydrogenase (NADP+ dependent) 1 like)
- CRPPA (CDP-L-ribitol pyrophosphorylase A)
- S100A10 (S100 calcium binding protein A10)
- RPL8 (ribosomal protein L8)
- ANLN (anillin, actin binding protein)
- NOP56 (NOP56 ribonucleoprotein)
- MYL12B (myosin light chain 12B)
- CITED2 (Cbp/p300 interacting transactivator with ED-rich tail 2)
- RPS11 (ribosomal protein S11)
